CRCGN010_HEPG2_24H:G10
Homo sapiens, Harmonizome dataset Carcinogenome Chemical Perturbation Carcinogenicity Signatures

phenyl-b-naphthylamine 4.97 um perturbation at 24 h in HEPG2 (Carcinogenome)

Set type: small molecule perturbation
Association: gene-small molecule perturbation associations by differential expression of gene following small molecule perturbation
Measurement: gene expression by L1000 assay

Increased expression (31):
- PPARG (peroxisome proliferator activated receptor gamma)
- GPER1 (G protein-coupled estrogen receptor 1)
- NR1H2 (nuclear receptor subfamily 1 group H member 2)
- UBQLN2 (ubiquilin 2)
- KLHL9 (kelch like family member 9)
- CIAO3 (cytosolic iron-sulfur assembly component 3)
- CCNF (cyclin F)
- CXCL2 (C-X-C motif chemokine ligand 2)
- CYCS (cytochrome c, somatic)
- DIPK1A (divergent protein kinase domain 1A)
- HLA-DRA (major histocompatibility complex, class II, DR alpha)
- MAP7 (microtubule associated protein 7)
- HDGFL3 (HDGF like 3)
- MICALL1 (MICAL like 1)
- GSTZ1 (glutathione S-transferase zeta 1)
- ABHD6 (abhydrolase domain containing 6, acylglycerol lipase)
- STIMATE (STIM activating enhancer)
- RXYLT1 (ribitol xylosyltransferase 1)
- PPIE (peptidylprolyl isomerase E)
- GATA3 (GATA binding protein 3)
- DYRK3 (dual specificity tyrosine phosphorylation regulated kinase 3)
- GPATCH8 (G-patch domain containing 8)
- NENF (neudesin neurotrophic factor)
- PEPD (peptidase D)
- PLSCR3 (phospholipid scramblase 3)
- GOLPH3L (golgi phosphoprotein 3 like)
- NUDT9 (nudix hydrolase 9)
- CEBPD (CCAAT enhancer binding protein delta)
- LOC122526780 (uncharacterized LOC122526780)
- GFOD1 (Gfo/Idh/MocA-like oxidoreductase domain containing 1)
- SARS2 (seryl-tRNA synthetase 2, mitochondrial)

Decreased expression (29):
LDHD OXA1L GOLT1B ACAA1 ZNF586 IARS2 SLC35F2 CCNB1 FAIM CNDP2 YME1L1 CCNB2 TSEN2 CHMP4B GNAS USP6NL TMEM97 ZMIZ1 SLC7A5 CD58 ATP6V0E2 RHEB NGRN RPS5 REPIN1
CCT8 NRIP1 MYD88 CHPF2
